SLC35A1
Homo sapiens, CM4AI KOLF21J CRISPRi Gene Perturbation Atlas, Harmonizome

Up-regulated genes (218):
DKK1, PAGE4, XKRX, ANKRD30A, OTOP1, ABCA9, SAA4, HTR1B, ST8SIA4, RNF148, BCO1, FCMR, DMRT1, UGT2B7, PCDHGA12, SLC6A19, NFE2L2, PLA2G5, TFAP2A, HES7, SLC4A9, PSMD12, PPP3CB, OR2I1, IL17B,
SLAIN1, ORAI3, LAMP3, TBX22, ALX1, NPC1L1, MOCS2, TMPRSS5, GALNT5, MYOCOS, OR52E4, TCAP, MORN5, PPY, CEP295NL, CC2D2B, KCNA5, ARMC10, MTMR10, TTLL13, ARSI, TRIM73, GIMAP4, VPS13A, CFAP97D2,
PKDCC, FRG2C, ACP4, TAFA3, C17orf114, SELENOI, IFNE, MCCD1, ALOX12B, BSND, ADAM7, EMCN, SPMAP1, LIX1, SIDT1, MYMK, NFAM1, OR1R1, IL5, LIPJ, NCOA2, DNASE2B, HSD11B1, DNASE1L2, RTL9,
PPP2CA, FGF9, SDHAF4, SPP1, SSMEM1, SOWAHD, TICAM1, ADAMTS5, H4C14, UBXN2A, SLIT1, MTRF1L, CPS1, ITGAM, ST3GAL4, OASL, E2F5, NANOS3, PRELP, S100B, RPAIN, TMEM255A, METTL26, CXCR4, UGDH,
RAET1E, MRPL2, CIBAR2, RNASE1, C13orf46, ZNF534, CBLIF, RAB2B, CALR3, C20orf202, PTX3, PBXIP1, TRAPPC3L, FAM90A26, CEACAM8, EDAR, FNDC11, DMBX1, ANKRD44, DERPC, NTSR2, LDOC1, CD80, CD52, OR2D3,
ALG10B, FOXD1, GBA3, MS4A13, PLEKHO2, CLDN22, NWD2, TIPIN, OR56B4, KHDC4, ALKAL1, MYO1G, CCDC190, CPLANE2, DEFB134, SIM1, ZNF417, LY96, TTC29, TLR4, IFI27L2, BRDT, TMPPE, TMEM9, RUNX3,
PHACTR3, IL12RB1, NNMT, ATMIN, NOG, USP11, NHLRC1, GPR20, TCN1, MCHR2, C6orf47, NPIPB9, KLK15, TTC39A, BFSP2, TNFSF4, H2AC14, FAM153A, POLB, FNDC7, PVALEF, LDHC, HARBI1, GJA4, CCDC152,
MCEE, EFEMP1, SH2D1B, RTP1, ERFL, GRIN3B, ZSCAN2, OR2A1, COX6A2, RNF113B, TCEA3, ANKRD37, ICMT, TLCD1, GRHL3, CYP26B1, TEX35, FIMP1, CLEC6A, C3, DLL4, LHX8, SLC5A8, GSTM5, ARHGAP31,
CLEC1A, PRSS22, TTC9B, HIF1AN, POLR2A, ZNF835, HBG2, ICAM5, LTB4R2, TAF9B, SLA, CLEC4G, PMCH, SH2D7, GPR83, CES4A, LRRD1, RAD21L1
